Organism: Homo sapiens
Source: Enrichr library LINCS L1000 Chem Pert Consensus Sigs
Set type: genes differentially expressed after treatment with a drug or compound
Resource: https://maayanlab.cloud/sigcom-lincs/#/Download

Up-regulated or higher (244):
AAMDC, ABLIM1, ACSL5, ACTA2, ACTG2, ADIRF, AKAP12, AKR7A2, AMIGO2, ANXA1, APOD, APOLD1, AREG, ATF3, BASP1, BDH2, BLCAP, BMP4, BST2, BTG1, BTG2, BTN3A1, CCDC90B, CCL5, CCN1,
CCN2, CD55, CDIPT, CDKN1A, CEACAM1, CEACAM6, CEMIP2, CFD, CLU, CNN1, CRABP2, CREM, CRIP1, CRYBG1, CSRP1, CSRP2, CST1, CST3, CTSA, CTSL, CXCL10, CXCL14, CYFIP2, DDB2, DDX60,
DKK1, DSP, DUSP14, DUSP6, DYNLRB1, EAPP, ECM1, EFHD1, EFNA1, EHD3, ELOB, EMX2, ENPP4, EPHA2, ERBB2, ESR1, FABP4, FAS, FBP1, FDXR, FHL2, FOSB, FSTL1, FXYD3, GAS1,
GBP1, GBP2, GDF15, GM2A, GOLGA8H, GRAMD2B, GRN, GSDMB, HERC5, HERC6, HLA-B, HLA-F, HNMT, HOXA5, HOXB7, HSBP1, IFI27, IFI35, IFI44, IFI44L, IFI6, IFIH1, IFIT1, IFIT2, IFIT3,
IFIT5, IFITM1, IFITM2, IFITM3, IGF1R, IRF7, IRF9, IRS1, ISG15, JMJD1C, KRT18, KRT23, LAMB2, LASP1, LGALS1, LGALS3BP, LIMA1, LMOD1, LXN, MAFF, MAGEA3, MAGEA6, MAGED2, MAP1LC3B, MDM2,
MID1, MMP11, MPDZ, MSRB2, MT1H, MT1HL1, MT1X, MT2A, MTCL1, MVP, MX1, MX2, MXI1, MXRA5, MYL12B, MYL9, MYOF, NBR1, NEDD9, NFKBIA, NR4A2, OAS1, OAS2, OAS3, ORAI3,
OSBPL9, OSR2, PALLD, PCMTD2, PDGFD, PERP, PHF11, PHLDA1, PLAAT3, PLEKHA5, PLXNB2, POSTN, PPFIBP2, PPT1, PRAME, PSCA, PSMB8, PSMB9, PXDC1, RALGDS, RASSF2, RCAN1, RECK, RGL2, RHOB,
RND3, RPS27L, RSAD2, RTP4, S100A11, S100A13, S100A4, S100A7, SAMD9, SCAND1, SCGB1D2, SCGB2A1, SCGB2A2, SCNN1A, SCPEP1, SERPINB1, SERPINB5, SERPINB9, SESN1, SGCE, SH3BGRL, SH3BP4, SLC12A2, SLC25A4, SMARCA1,
SOX9, SP100, SP110, SPATA20, SPOP, SRPX, ST6GALNAC2, STOM, SYNM, SYT17, TAGLN, TAP1, TBC1D9, TCIM, TDRD7, TENT5A, TGFBR3, TGIF1, TIPARP, TKTL1, TM4SF1, TMEM14A, TMEM255A, TNFAIP3, TNFRSF10B,
TNFSF4, TOB1, TP53, TP53I3, TPD52, TPM2, TRIM22, TRIOBP, UBE2L6, USP18, VAT1, VEGFC, VNN1, WEE1, WIF1, WLS, XAF1, ZIC1, ZMAT3

Down-regulated or lower (243):
AACS ABCC4 AGO2 AKR1B10 AKR1C1 AKR1C2 AMMECR1 ARPP19 ASNS ASPM ASS1 ATAD2 AURKA AURKB BIRC5 BOP1 BUB1 BUB1B CA2 CALR CANX CBS CBX3 CCNA2 CCNB1
CCNB2 CCNF CCR2 CCT4 CCT6A CDC20 CDC25A CDC45 CDC6 CDC7 CDCA3 CDCA8 CDKN3 CDT1 CENPA CENPE CENPF CENPU CEP55 CHI3L1 CHI3L2 CHMP3 CHODL CHST1 CHST2
CIT CKS1B CKS2 CLEC10A CLEC5A CNOT3 COL6A2 COQ2 CS CSE1L CXCL1 CYCS DBF4 DDX39A DHCR24 DHCR7 DHFR DLGAP5 DOCK4 DONSON DSCC1 DTL ECPAS ECT2 EIF4EBP1
EIF5 EIF5A ESPL1 FADS1 FASN FBXO5 FEN1 FKBP5 FOXM1 FRZB FTH1 GAL GCLM GINS1 GINS2 GRWD1 GTSE1 GUCY1A1 GUCY1B1 HELLS HJURP HMBS HMGB2 HMGB3 HMMR
HMOX1 HNRNPA3 HSPA6 HSPA8 HSPD1 HSPH1 HYOU1 IFRD2 IGF2BP3 INSIG1 IPO7 JCHAIN KIF11 KIF14 KIF15 KIF18B KIF20A KIF23 KIF4A KPNA2 LBR LMNB1 LMNB2 LMO4 LPAR1
MAD2L1 MCM10 MCM4 MCM5 MCM6 ME1 MELK MIS18A MKI67 MLH1 MMP10 MMP3 MMP9 MPHOSPH9 MTHFD2 MTIF2 MUC5B MYBL2 NAA50 NCAPG2 NCAPH NDC80 NEIL3 NEK2 NETO2
NPM1 NPM3 NPTX2 NPY1R NRGN NSMAF NUDT11 NUSAP1 ODC1 OIP5 OLFM1 PARP2 PBK PCSK1 PDE10A PGD PID1 PIMREG PLA2G2A PLK1 POLD2 POLE2 PRC1 PRDX2 PRIM1
PRKCB PSAT1 PSMC3 PSRC1 PTGES3 PYCR1 RACGAP1 RAD51 RANBP1 RBM3 RBM38 RFC3 RIOX2 RNF130 RRM2 SCD SCG5 SCRG1 SDF2L1 SERPINA1 SFPQ SHMT2 SKA1 SLC25A5 SLC7A11
SMAD1 SMC4 SOD2 SPAG5 SPC25 SRM SRP72 SRPRB STEAP1 SUB1 SUMO3 SUV39H1 TACC3 TBL1X TCP1 TEAD4 TGFBI TGFBR2 TIMELESS TK1 TKT TLK1 TMED9 TMEM97 TMPO
TOP2A TPX2 TRIP13 TSPAN13 TTK TXNRD1 UBE2C UBE2E3 UBE2S UGP2 USP13 VBP1 VCAM1 VRK1 WT1 WTAP XPOT YKT6

Gene list: KPT-330
